CPD002 PC3 24H-methyl benzethonium chloride-10.0
Homo sapiens, Enrichr library LINCS L1000 Chem Pert

Set type: genes differentially expressed after treatment with a drug or compound
Resource: https://clue.io/

Up-regulated or higher (139):
ENTREP3, IRS4, AP1S1, MARS1, ALDH1L1, AAK1, PTK2B, NPAS1, COL1A1, CLN5, NEU2, UNC93B1, APOE, HNF4G, EXT1, PSMB5, CHRDL1, F3, EDA, MLEC, CDC14A, FAIM, TRIM13, CAV2, APEH,
H2BC8, TRAPPC3, ADCYAP1, SLC27A3, ANP32A, MAIP1, GRM4, COPS8, ATP2B1, C5, CCL25, AMDHD2, SMC1A, C2CD5, TCP11L1, TALDO1, CCT6A, CTSL, DPT, PKLR, COL1A2, CCNA2, LSM14A, CEBPD, CLIP1,
DCTD, IDUA, KAT8, EPN2, ABR, AK2, PLCE1, PNP, SOX11, HERC5, VIPAS39, ADH5, SNCA, H3C3, TMEM132A, KCNQ2, EMX1, MVB12B, TANC2, PRPH, ETV2, CNKSR1, EPOR, PRKAG2, CDV3,
FRMPD1, JPT2, EI24, COPS7B, APOBR, ABCF2, AMACR, CBLL1, TBC1D31, KIF2C, ATP6V0A2, ATP6V0C, APOOL, PWP1, SHC1, ENPEP, NOTCH1, CCND2, IGF1R, CDH3, CYP2R1, UBQLN2, CAPN10, CEP76, CA14,
JUN, AURKB, EPHB2, DNTTIP2, WASHC3, GRIK1, ALG12, HNRNPH2, PKP3, LLPH, CFH, CAPN7, CAV1, TBC1D1, PAX4, PROS1, PPFIBP1, ADCY9, BTN3A2, TJAP1, TNFAIP8, L1CAM, EIF4B, CALU, GTF2F1,
MNAT1, ANAPC5, KCNK5, ARID4B, PHKB, FOXRED2, CPD, DNAJB4, BRD3OS, GREM2, GRID2, HSD17B11, GAL3ST1, CCDC86

Down-regulated or lower (152):
ACAA2, ACTR5, ACYP2, ADAM3A, ADAM5, ADCK2, ADGRE3, ADRB2, AHCYL2, AKR1C1, ALDOB, ALOX12, ALOX12B, AMH, ANKRA2, APC, APC2, ARF1, ARFRP1, ARHGAP25, ARHGAP26, ARHGAP32, ARL1, ASF1A, ATG2B,
ATG4B, ATP2B2, ATP2B4, ATP2C1, ATP5F1C, ATP5MJ, ATP6V1D, ATRN, ATRX, AURKA, BDH1, BPI, BSPRY, BZW1, CADM4, CANT1, CCDC92, CCL5, CCNF, CD46, CDC73, CDK7, CENPC, CEP85, CLEC7A,
CLIC3, CNOT4, COBLL1, COPB2, COPS5, COPZ1, COX5B, CPNE6, CPOX, CRYAB, CRYBB1, CYP2C9, CYP4A11, DEPDC5, DFFB, DHRS9, DLEC1, DNAJC1, DNAL4, DOT1L, DPP6, DPT, DTNB, EED, EEF1G,
EIF2B1, EIF5A, EML3, EPB41L2, EPHA4, ESR1, ESRRA, EVA1B, FAM215A, FGFR3, FKBP1A, FLAD1, FLJ11292, FNBP1, FOLH1, FPGT, FXYD3, FXYD7, GABPB1, GABRA4, GAPDH, GART, GFI1B, GHR, GNA12,
GNAS, GPX7, GRAMD4, GRN, GTPBP4, GUCY1A2, H2AC4, H2AC6, HADHA, HFE, HLA-DMA, HLA-DRA, HLF, HMGCS1, HSD17B12, HSP90B1, HSPH1, IKBKE, KIF14, KIF18B, KIFBP, KIRREL1, LDAH, LINC00574, LINC00652,
LINC01565, LPGAT1, MELK, NCK2, NIPSNAP1, NRAS, NUP93, OLFML2B, PAFAH1B3, PAICS, PHGDH, PRKACA, PTPRC, RAB11B, RAB27A, RAI14, RFX5, SHLD2, SLC35F6, SLC37A4, SMC4, STAT5B, STK25, TENT4A, TGFBR2,
TIMM9, TNIP1
